Organism: Homo sapiens
Source: Harmonizome dataset LINCS L1000 CMAP Signatures of Differentially Expressed Genes for Small Molecules
Set type: small molecule perturbation
Association: gene-small molecule associations by differential expression of gene following small molecule perturbation
Measurement: gene expression by L1000 assay

Increased expression (146):
- ASNS (asparagine synthetase (glutamine-hydrolyzing))
- SAT1 (spermidine/spermine N1-acetyltransferase 1)
- FHL2 (four and a half LIM domains 2)
- TPM1 (tropomyosin 1)
- GDF15 (growth differentiation factor 15)
- DUSP5 (dual specificity phosphatase 5)
- KDM3A (lysine demethylase 3A)
- FOSL1 (FOS like 1, AP-1 transcription factor subunit)
- DDIT4 (DNA damage inducible transcript 4)
- IFI27 (interferon alpha inducible protein 27)
- PMAIP1 (phorbol-12-myristate-13-acetate-induced protein 1)
- STAR (steroidogenic acute regulatory protein)
- HBB (hemoglobin subunit beta)
- LARP6 (La ribonucleoprotein 6, translational regulator)
- YPEL5 (yippee like 5)
- BCAT1 (branched chain amino acid transaminase 1)
- RND3 (Rho family GTPase 3)
- FOSL2 (FOS like 2, AP-1 transcription factor subunit)
- GPR87 (G protein-coupled receptor 87)
- SARS1 (seryl-tRNA synthetase 1)
- PCK2 (phosphoenolpyruvate carboxykinase 2, mitochondrial)
- SPRY2 (sprouty RTK signaling antagonist 2)
- NIBAN1 (niban apoptosis regulator 1)
- ETS2 (ETS proto-oncogene 2, transcription factor)
- EIF1 (eukaryotic translation initiation factor 1)
- DNAJB9 (DnaJ heat shock protein family (Hsp40) member B9)
- RPS6KA2 (ribosomal protein S6 kinase A2)
- GATA6 (GATA binding protein 6)
- SLC1A4 (solute carrier family 1 member 4)
- MCL1 (MCL1 apoptosis regulator, BCL2 family member)
- ITCH (itchy E3 ubiquitin protein ligase)
- LAMB3 (laminin subunit beta 3)
- TES (testin LIM domain protein)
- MME (membrane metalloendopeptidase)
- ACTA1 (actin alpha 1, skeletal muscle)
- RB1CC1 (RB1 inducible coiled-coil 1)
- SH3GLB1 (SH3 domain containing GRB2 like, endophilin B1)
- MAP1LC3B (microtubule associated protein 1 light chain 3 beta)
- TCEA1 (transcription elongation factor A1)
- MYO10 (myosin X)
- TDO2 (tryptophan 2,3-dioxygenase)
- HBEGF (heparin binding EGF like growth factor)
- ABHD4 (abhydrolase domain containing 4, N-acyl phospholipase B)
- ACVR1 (activin A receptor type 1)
- ANXA1 (annexin A1)
- SLC7A11 (solute carrier family 7 member 11)
- DUSP1 (dual specificity phosphatase 1)
- EIF5 (eukaryotic translation initiation factor 5)
- TRAM1 (translocation associated membrane protein 1)
- DDIT3 (DNA damage inducible transcript 3)
- KLF10 (KLF transcription factor 10)
- EPHA2 (EPH receptor A2)
- RBMS1 (RNA binding motif single stranded interacting protein 1)
- MERTK (MER proto-oncogene, tyrosine kinase)
- DSC2 (desmocollin 2)
- MICALL1 (MICAL like 1)
- VEGFA (vascular endothelial growth factor A)
- TARS1 (threonyl-tRNA synthetase 1)
- IL13RA1 (interleukin 13 receptor subunit alpha 1)
- RIOK3 (RIO kinase 3)
- CEBPG (CCAAT enhancer binding protein gamma)
- INAVA (innate immunity activator)
- RNF19B (ring finger protein 19B)
- RGCC (regulator of cell cycle)
- CTSL (cathepsin L)
- HSPA13 (heat shock protein family A (Hsp70) member 13)
- PELI1 (pellino E3 ubiquitin protein ligase 1)
- SQSTM1 (sequestosome 1)
- GARS1 (glycyl-tRNA synthetase 1)
- TXNRD1 (thioredoxin reductase 1)
- FNTA (farnesyltransferase, CAAX box, subunit alpha)
- ATF4 (activating transcription factor 4)
- ARL4C (ARF like GTPase 4C)
- HEPH (hephaestin)
- KLF11 (KLF transcription factor 11)
- MXI1 (MAX interactor 1, dimerization protein)
- MAFG (MAF bZIP transcription factor G)
- DPYSL3 (dihydropyrimidinase like 3)
- CBR3 (carbonyl reductase 3)
- VGLL4 (vestigial like family member 4)
- TUBB2A (tubulin beta 2A class IIa)
- TSC22D3 (TSC22 domain family member 3)
- SH3YL1 (SH3 and SYLF domain containing 1)
- GRB10 (growth factor receptor bound protein 10)
- MAFF (MAF bZIP transcription factor F)
- GFPT1 (glutamine--fructose-6-phosphate transaminase 1)
- S100P (S100 calcium binding protein P)
- PSAP (prosaposin)
- DUSP6 (dual specificity phosphatase 6)
- PTX3 (pentraxin 3)
- JUN (Jun proto-oncogene, AP-1 transcription factor subunit)
- S100A9 (S100 calcium binding protein A9)
- IFRD1 (interferon related developmental regulator 1)
- WDR45 (WD repeat domain 45)
- FNDC3B (fibronectin type III domain containing 3B)
- CELF2 (CUGBP Elav-like family member 2)
- 1060P11.3
- ATF3 (activating transcription factor 3)
- CAPN2 (calpain 2)
- MIR22HG (MIR22 host gene)
- F2RL1 (F2R like trypsin receptor 1)
- CTH (cystathionine gamma-lyase)
- STK38L (serine/threonine kinase 38 like)
- CD55 (CD55 molecule (Cromer blood group))
- BTG1 (BTG anti-proliferation factor 1)
- TNFRSF21 (TNF receptor superfamily member 21)
- LYPD1 (LY6/PLAUR domain containing 1)
- GCLC (glutamate-cysteine ligase catalytic subunit)
- PRUNE2 (prune homolog 2 with BCH domain)
- NFIL3 (nuclear factor, interleukin 3 regulated)
- KCMF1 (potassium channel modulatory factor 1)
- JAG1 (jagged canonical Notch ligand 1)
- MVP (major vault protein)
- ELANE (elastase, neutrophil expressed)
- HAL (histidine ammonia-lyase)
- ZYX (zyxin)
- CAST (calpastatin)
- EMX2 (empty spiracles homeobox 2)
- MSLN (mesothelin)
- ZFAND5 (zinc finger AN1-type containing 5)
- TAGLN (transgelin)
- PPP1R15A (protein phosphatase 1 regulatory subunit 15A)
- PDGFA (platelet derived growth factor subunit A)
- RNASE1 (ribonuclease A family member 1, pancreatic)
- SDC4 (syndecan 4)
- PLIN2 (perilipin 2)
- HMOX1 (heme oxygenase 1)
- PSAT1 (phosphoserine aminotransferase 1)
- NUPR1 (nuclear protein 1, transcriptional regulator)
- TPP1 (tripeptidyl peptidase 1)
- KLF4 (KLF transcription factor 4)
- KLF6 (KLF transcription factor 6)
- FYN (FYN proto-oncogene, Src family tyrosine kinase)
- ELF4 (E74 like ETS transcription factor 4)
- TBC1D8 (TBC1 domain family member 8)
- MAP1B (microtubule associated protein 1B)
- TUFT1 (tuftelin 1)
- GADD45A (growth arrest and DNA damage inducible alpha)
- ADM (adrenomedullin)
- AZIN1 (antizyme inhibitor 1)
- PHLDA1 (pleckstrin homology like domain family A member 1)
- UPP1 (uridine phosphorylase 1)
- SLC3A2 (solute carrier family 3 member 2)
- IER5 (immediate early response 5)
- TGIF1 (TGFB induced factor homeobox 1)
- CEMIP (cell migration inducing hyaluronidase 1)

Decreased expression (150):
ABAT, ACOT7, ANXA9, ARL6IP5, ASF1B, AURKA, B3GNT1, BDH1, BIRC5, BUB1, C3, CA12, CACNA1D, CCNA2, CCND1, CCNF, CDC25A, CDC6, CDK1, CENPA, CHEK2, CTSD, DCPH1, DCXR, DHCR24,
DHFR, DLGAP5, DTL, DUT, EBP, EFEMP1, ELOVL6, EML3, ESR1, ETFB, EVL, F12, FAM234B, FANCI, FBP1, FEN1, FHL1, GALE, GALNT6, GATA3, GGCX, GINS1, GINS2, GNG11, GPX3,
GSTM3, GTSE1, H2AX, H4C3, HMGCS2, IFITM2, IFITM3, IGFBP6, INSIG1, KIF11, KIF14, KIF20A, LAGE3, LGALS3BP, LIG1, LMNB1, MAD2L1, MCAM, MCM10, MCM2, MINDY1, MSL1, MYBL2, MYCBP, NAT1,
NCAPD3, NCAPH, NDUFA3, NDUFB1, NHERF1, NIPSNAP1, NME4, NPY1R, NQO1, NR2F2, NRIP1, NUP210, PAFAH1B3, PAICS, PBK, PCLAF, PCNA, PEBP1, PGAM1, PIK3R1, PLK1, PNKP, POLE2, POLR2L, PPIH,
PRC1, PRSS23, PTP4A2, PTTG1, RAB26, RFC5, RFX5, RPA3, RPS4Y1, RRM2, SCARB1, SCD, SCGB2A2, SERPINF1, SFRP1, SFRP4, SH3GLB2, SKP2, SLC25A10, SLC27A5, SLC37A4, SLC39A6, SLC4A4, SLIT2, SMARCE1,
SNRNP25, SPDEF, STMN1, SUV39H1, TACC3, TFF1, TFF3, TMEM97, TMPO, TNFSF10, TOP2A, TPD52L1, TRIP13, TSEN34, TSPAN13, TSPAN4, TSPAN6, TUBA1A, TUBB, TUSC3, TYMS, UBE2C, UBR7, ZNF226, ZWINT

Gene list: BRD-A49680073_-666_MCF7_24.0_h_10.0_um
